AE-00-NY23_1uM
Homo sapiens, Harmonizome dataset NIBR DRUG-seq U2OS MoA Box Gene Expression Profiles

Dose=1uM, Englerin A, TRPC4 gene stimulator targeting TRPC4 (Novartis, 46242512)

Link: https://pubchem.ncbi.nlm.nih.gov/compound/46242512
Set type: drug perturbation
Association: gene-drug perturbation associations by differential expression of gene following drug perturbation
Measurement: gene expression by RNA-seq

Increased expression (5):
COX7C, KRT18, UBD, MFGE8, MYL2

Decreased expression (4):
- CNOT7 (CCR4-NOT transcription complex subunit 7)
- CNIH1 (cornichon family member 1)
- TBC1D20 (TBC1 domain family member 20)
- AKAP9 (A-kinase anchoring protein 9)
